Pyridoxine (hydrochloride)_NCI-H661
Homo sapiens, Harmonizome dataset Tahoe Therapeutics Tahoe 100M Perturbation Atlas

Pyridoxine (hydrochloride) perturbation in NCI-H661 cell line (Tahoe Therapeutics)

Set type: drug perturbation
Association: gene-drug perturbation associations by differential expression of gene following drug perturbation
Measurement: gene expression by RNA-seq

Increased expression (100):
- COL11A1 (collagen type XI alpha 1 chain)
- PCLO (piccolo presynaptic cytomatrix protein)
- PEG10 (paternally expressed 10)
- SEMA3C (semaphorin 3C)
- CDH10 (cadherin 10)
- RBMS3 (RNA binding motif single stranded interacting protein 3)
- THBS1 (thrombospondin 1)
- CADM2 (cell adhesion molecule 2)
- HCN1 (hyperpolarization activated cyclic nucleotide gated potassium channel 1)
- PCDH9 (protocadherin 9)
- CTNNA2 (catenin alpha 2)
- PDE4D (phosphodiesterase 4D)
- CALM2 (calmodulin 2)
- ERBB4 (erb-b2 receptor tyrosine kinase 4)
- DNAH14 (dynein axonemal heavy chain 14)
- MKI67 (marker of proliferation Ki-67)
- HSP90AA1 (heat shock protein 90 alpha family class A member 1)
- HNRNPA2B1 (heterogeneous nuclear ribonucleoprotein A2/B1)
- CDH6 (cadherin 6)
- PLPP1 (phospholipid phosphatase 1)
- SLC38A2 (solute carrier family 38 member 2)
- PLEKHG1 (pleckstrin homology and RhoGEF domain containing G1)
- CDH19 (cadherin 19)
- UACA (uveal autoantigen with coiled-coil domains and ankyrin repeats)
- SYT1 (synaptotagmin 1)
- KIAA1328 (KIAA1328)
- CANX (calnexin)
- METAP2 (methionyl aminopeptidase 2)
- PCDH7 (protocadherin 7)
- USP34 (ubiquitin specific peptidase 34)
- GPC3 (glypican 3)
- ERC2 (ELKS/RAB6-interacting/CAST family member 2)
- RAD51B (RAD51 paralog B)
- ADGRL3 (adhesion G protein-coupled receptor L3)
- SLIT2 (slit guidance ligand 2)
- HSP90AB1 (heat shock protein 90 alpha family class B member 1)
- GOLIM4 (golgi integral membrane protein 4)
- TOP2A (DNA topoisomerase II alpha)
- ZC3H12B (zinc finger CCCH-type containing 12B)
- ARL6IP1 (ARL6 interacting reticulophagy regulator 1)
- MAML2 (mastermind like transcriptional coactivator 2)
- PSD3 (pleckstrin and Sec7 domain containing 3)
- SHROOM3 (shroom family member 3)
- BCAS3 (BCAS3 microtubule associated cell migration factor)
- ITPR2 (inositol 1,4,5-trisphosphate receptor type 2)
- PCDH18 (protocadherin 18)
- IGF2 (insulin like growth factor 2)
- EZR (ezrin)
- OTOGL (otogelin like)
- DENND1A (DENN domain containing 1A)
- CENPF (centromere protein F)
- LRRC4C (leucine rich repeat containing 4C)
- NPM1 (nucleophosmin 1)
- HMGA2 (high mobility group AT-hook 2)
- TENM2 (teneurin transmembrane protein 2)
- TRPS1 (transcriptional repressor GATA binding 1)
- LAMP2 (lysosome associated membrane protein 2)
- MYO9A (myosin IXA)
- SPTBN1 (spectrin beta, non-erythrocytic 1)
- FAT1 (FAT atypical cadherin 1)
- TMSB4X (thymosin beta 4 X-linked)
- VPS13B (vacuolar protein sorting 13 homolog B)
- RABGAP1L (RAB GTPase activating protein 1 like)
- SEMA3D (semaphorin 3D)
- CCSER1 (coiled-coil serine rich protein 1)
- UTRN (utrophin)
- PRKDC (protein kinase, DNA-activated, catalytic subunit)
- STK39 (serine/threonine kinase 39)
- FOXP2 (forkhead box P2)
- ANKRD36C (ankyrin repeat domain 36C)
- LYST (lysosomal trafficking regulator)
- EPRS1 (glutamyl-prolyl-tRNA synthetase 1)
- INTS6 (integrator complex subunit 6)
- SOX5 (SRY-box transcription factor 5)
- SMG7 (SMG7 nonsense mediated mRNA decay factor)
- CEP295 (centrosomal protein 295)
- EIF4B (eukaryotic translation initiation factor 4B)
- ERC1 (ELKS/RAB6-interacting/CAST family member 1)
- ROBO1 (roundabout guidance receptor 1)
- DYNC1H1 (dynein cytoplasmic 1 heavy chain 1)
- ARB2A (ARB2 cotranscriptional regulator A)
- PDE3A (phosphodiesterase 3A)
- CRISPLD1 (cysteine rich secretory protein LCCL domain containing 1)
- MARS1 (methionyl-tRNA synthetase 1)
- EXOC4 (exocyst complex component 4)
- TRIP12 (thyroid hormone receptor interactor 12)
- TNFRSF19 (TNF receptor superfamily member 19)
- COMMD10 (COMM domain containing 10)
- DSPP (dentin sialophosphoprotein)
- TRAPPC9 (trafficking protein particle complex subunit 9)
- AHNAK2 (AHNAK nucleoprotein 2)
- VCP (valosin containing protein)
- MYO6 (myosin VI)
- MPG (N-methylpurine DNA glycosylase)
- SERPINE1 (serpin family E member 1)
- BRAF (B-Raf proto-oncogene, serine/threonine kinase)
- FMNL2 (formin like 2)
- SEMA3E (semaphorin 3E)
- OSBPL10 (oxysterol binding protein like 10)
- PDIA4 (protein disulfide isomerase family A member 4)

Decreased expression (100):
TMSB10, TSC22D2, RPS16, RPL35A, RPS6, PTMA, VIM, WSB1, ZFAND3, RPLP1, RPS8, PGK1, GNAS, RPL11, ACTG1, ATP5F1B, MARCKS, RPL5, PABPC1, BAZ2A, POTEF, MDK, SNX6, PGAP1, GAPDH,
CAMTA1, RPS19, SRP54, PPDPF, HSPD1, NFAT5, GNB1, ANKRD33B, PFN1, PRTG, BACH2, GARS1, STRN3, RALGAPA1, RTN4, HSPA5, NACA, MTF2, ARID4B, KHDRBS1, PUM1, RPL23, SIPA1L3, PDGFC, CITED2,
MAP3K2, MYL12B, EIF1, ISG15, RBM39, KMT2E, RPL30, SAMD4B, THOC2, P4HB, B2M, KDM5B, ATXN2, RPS21, BNIP3, SREBF2, S100A9, COL5A2, ZNF292, HSPB1, BIRC6, IGF2BP2, KPNB1, MRPS6, BMPR2,
NCOR2, MAP1LC3B, RPLP0, USP9X, RBM25, PRPF40A, TRERF1, RPS25, ADAM9, RAI1, PDIA3, RHEB, FTL, PSMA6, P4HA1, ADNP, YES1, USP3, CELF1, ACTN4, LDHA, CHD1, WASF2, SRPK2, UBR5
